Organism: Homo sapiens
Source: Enrichr library LINCS L1000 Chem Pert
Set type: genes differentially expressed after treatment with a drug or compound
Resource: https://clue.io/

Up-regulated or higher (153):
ABI2, ABR, ACD, AKAP13, ALG12, ARID4B, ARSD, ATP6V0A1, BAG3, BCL7C, BEX4, BRD3OS, CAST, CCDC30, CCDC92, CCND2, CEP76, CLN8, CMAS, COMMD8, CPD, CRK, CTSL, CYCS, DAPK1,
DDX28, DDX31, DICER1, DKFZP434A062, DNMT1, DTNA, DTX2, EPHX2, ETS1, FAH, FBXO21, FBXO7, FKBP1A, FOXC2, FZD9, GABPB1, GAPDH, GSAP, HACL2, HAVCR1, HIC2, HSPA1L, HSPG2, HTR5A, HUNK,
HUS1, HYAL4, IBTK, ID4, IDUA, IER3IP1, IFNGR1, IFNW1, IGF1R, IGHM, IGHMBP2, IL12A, IL16, IL27RA, IL5RA, INPP5B, ITGB5, ITGB6, IVD, JPT2, KCNK5, KCNMA1, KCNQ2, KDM4A, KIAA0894,
KLHL26, LGR5, LIG3, LMX1B, LOC145678, LTBR, MAP2K2, MARS1, MEIS3P1, MELK, MFNG, MLEC, MPP3, MRFAP1L1, MT1G, MTMR4, MVB12B, NASP, NBR1, NCR3, NFKBIB, NOX4, NR0B1, NR0B2, NR4A2,
NR4A3, NRP1, NSUN6, NUDT21, OPRPN, OR10J1, PAX4, PIP4K2A, PLCE1, PLSCR2, POU4F2, PRDM5, PROM1, PRPF18, PSMB1, PTMA, PTPN21, PTPN22, PTPRJ, QKI, RETSAT, RTN3, SCYL3, SFRP1, SLC29A1,
SMYD3, TAF4, TAF6, TAFAZZIN, TAX1BP1, TBC1D1, TBX10, TBXA2R, TCF12, TCF3, TCP10L, TCP10L3, TFAP2A, TG, TGM2, THY1, TJAP1, TM4SF1, TM9SF1, TNFRSF11B, TXNRD1, WASHC3, WFDC8, WWC2, ZNF329,
ZNF362, ZNHIT3, ZRSR2

Down-regulated or lower (103):
ABCF3 ABLIM1 ADAMTS2 ADCY2 ADGRB1 ADGRB3 ADM ANKRD12 ANXA11 APEH ARHGAP25 ARID1A ARMCX6 ARPP19 ARTN ASMT ATP2A3 ATP6V0A2 ATP7A ATXN7L1 BABAM2 BAHD1 BCAT1 BNC2 BRAP
BUB1 C6orf62 C9 CA4 CACNB1 CALM1 CALR CAPRIN2 CARMIL1 CASKIN2 CD59 CD6 CD7 CD81 CDH2 CEP83 CEP85 CGREF1 CHL1 CIB2 CLN3 CLPP CLTCL1 CLUL1 CNTLN
CNTNAP1 COPE COPZ2 CPNE6 CRB1 CYP1A1 DCTN3 DENR DEPDC5 DHRS2 DHRS7B DNAH3 DNAJB5 DNASE2 DUSP4 EED EML3 EP300 ERG ESRRA ETV6 EVA1B FAHD2A FBXL6 FBXW7
FGFR2 FMO2 GABRA4 GATA3 GNG11 GRIN2C GTF3C2 H3C11 HADHB HAT1 HNRNPL ICAM3 IGF2R JMJD6 PRKACA PSMB10 QTMAN RAB27A RRN3 SCAND1 SLC35F6 SPDEF STAT5B STX4 SUGCT
VCAN VPS28 YJU2

Set: CPC006 HEPG2 6H-cot-10b-44.4
